trichostatin A-6891
Homo sapiens, Harmonizome dataset CMAP Signatures of Differentially Expressed Genes for Small Molecules

Set type: small molecule perturbation
Association: gene-small molecule associations by differential expression of gene following small molecule perturbation
Measurement: gene expression by microarray

Increased expression (99):
- ACSBG1 (acyl-CoA synthetase bubblegum family member 1)
- AHNAK2 (AHNAK nucleoprotein 2)
- AKAP12 (A-kinase anchoring protein 12)
- ARMCX2 (armadillo repeat containing X-linked 2)
- ATOSB (atos homolog B)
- BAIAP2 (BAR/IMD domain containing adaptor protein 2)
- BAIAP3 (BAI1 associated protein 3)
- CALCOCO1 (calcium binding and coiled-coil domain 1)
- CCDC28A (coiled-coil domain containing 28A)
- CDKN1C (cyclin dependent kinase inhibitor 1C)
- CDKN2D (cyclin dependent kinase inhibitor 2D)
- CHST12 (carbohydrate sulfotransferase 12)
- CLGN (calmegin)
- CRISPLD2 (cysteine rich secretory protein LCCL domain containing 2)
- CXADR (CXADR cell adhesion molecule)
- CYLD (CYLD lysine 63 deubiquitinase)
- CYP46A1 (cytochrome P450 family 46 subfamily A member 1)
- CYP4F2 (cytochrome P450 family 4 subfamily F member 2)
- DHRS2 (dehydrogenase/reductase 2)
- DNAJC12 (DnaJ heat shock protein family (Hsp40) member C12)
- DNAJC6 (DnaJ heat shock protein family (Hsp40) member C6)
- DPYSL4 (dihydropyrimidinase like 4)
- DYRK3 (dual specificity tyrosine phosphorylation regulated kinase 3)
- EFNA3 (ephrin A3)
- EFNB3 (ephrin B3)
- ELOVL4 (ELOVL fatty acid elongase 4)
- EPOR (erythropoietin receptor)
- FKBP1B (FKBP prolyl isomerase 1B)
- FSCN1 (fascin actin-bundling protein 1)
- FYN (FYN proto-oncogene, Src family tyrosine kinase)
- GEM (GTP binding protein overexpressed in skeletal muscle)
- GFPT2 (glutamine--fructose-6-phosphate transaminase 2)
- GLCE (glucuronic acid epimerase)
- GLDC (glycine decarboxylase)
- GLRX (glutaredoxin)
- GRAMD1C (GRAM domain containing 1C)
- GRK5 (G protein-coupled receptor kinase 5)
- GSDMB (gasdermin B)
- GTF2B (general transcription factor IIB)
- HSD17B11 (hydroxysteroid 17-beta dehydrogenase 11)
- IFI6 (interferon alpha inducible protein 6)
- KIF13B (kinesin family member 13B)
- KIF21B (kinesin family member 21B)
- LIMA1 (LIM domain and actin binding 1)
- LTB4R (leukotriene B4 receptor)
- LYST (lysosomal trafficking regulator)
- MAP1B (microtubule associated protein 1B)
- MAPRE2 (microtubule associated protein RP/EB family member 2)
- MARK4 (microtubule affinity regulating kinase 4)
- MAST3 (microtubule associated serine/threonine kinase 3)
- MLF1 (myeloid leukemia factor 1)
- NEDD9 (neural precursor cell expressed, developmentally down-regulated 9)
- NKX3-1 (NK3 homeobox 1)
- NME5 (NME/NM23 family member 5)
- NPC1 (NPC intracellular cholesterol transporter 1)
- NXN (nucleoredoxin)
- OASL (2'-5'-oligoadenylate synthetase like)
- PAIP2B (poly(A) binding protein interacting protein 2B)
- PBXIP1 (PBX homeobox interacting protein 1)
- PDE4A (phosphodiesterase 4A)
- PER1 (period circadian regulator 1)
- PI4K2A (phosphatidylinositol 4-kinase type 2 alpha)
- PIK3CD (phosphatidylinositol-4,5-bisphosphate 3-kinase catalytic subunit delta)
- PMEL (premelanosome protein)
- PRPH (peripherin)
- RAI2 (retinoic acid induced 2)
- RGL1 (ral guanine nucleotide dissociation stimulator like 1)
- RGS2 (regulator of G protein signaling 2)
- RIPK4 (receptor interacting serine/threonine kinase 4)
- RPL3L (ribosomal protein L3 like)
- RPS6KA5 (ribosomal protein S6 kinase A5)
- RUNDC3B (RUN domain containing 3B)
- SAT1 (spermidine/spermine N1-acetyltransferase 1)
- SELENOP (selenoprotein P)
- SERPINB5 (serpin family B member 5)
- SERPINB9 (serpin family B member 9)
- SERPINI1 (serpin family I member 1)
- SH3GL3 (SH3 domain containing GRB2 like 3, endophilin A3)
- SIRT4 (sirtuin 4)
- SLC17A7 (solute carrier family 17 member 7)
- STK17A (serine/threonine kinase 17a)
- STON1 (stonin 1)
- STX2 (syntaxin 2)
- SYT11 (synaptotagmin 11)
- TBXA2R (thromboxane A2 receptor)
- TNFSF9 (TNF superfamily member 9)
- TTBK2 (tau tubulin kinase 2)
- TUFT1 (tuftelin 1)
- TXNIP (thioredoxin interacting protein)
- ULBP2 (UL16 binding protein 2)
- WDR19 (WD repeat domain 19)
- WDR47 (WD repeat domain 47)
- WHRN (whirlin)
- WIPI1 (WD repeat domain, phosphoinositide interacting 1)
- ZCCHC24 (zinc finger CCHC-type containing 24)
- ZDHHC11 (zDHHC palmitoyltransferase 11)
- ZNF10 (zinc finger protein 10)
- ZNF204P (zinc finger protein 204, pseudogene)
- ZNF778 (zinc finger protein 778)

Decreased expression (100):
- ACKR3 (atypical chemokine receptor 3)
- ADGRA3 (adhesion G protein-coupled receptor A3)
- ADNP (activity dependent neuroprotector homeobox)
- ALKBH4 (alkB homolog 4, lysine demethylase)
- AMIGO2 (adhesion molecule with Ig like domain 2)
- ARAP2 (ArfGAP with RhoGAP domain, ankyrin repeat and PH domain 2)
- ARHGEF16 (Rho guanine nucleotide exchange factor 16)
- ARTN (artemin)
- ATAD2B (ATPase family AAA domain containing 2B)
- BANP (BTG3 associated nuclear protein)
- BATF (basic leucine zipper ATF-like transcription factor)
- BCAR3 (BCAR3 adaptor protein, NSP family member)
- CBFA2T3 (CBFA2/RUNX1 partner transcriptional co-repressor 3)
- CBR3 (carbonyl reductase 3)
- CCDC170 (coiled-coil domain containing 170)
- CCND1 (cyclin D1)
- CDC42EP1 (CDC42 effector protein 1)
- CHKB (choline kinase beta)
- COIL (coilin)
- CTCF (CCCTC-binding factor)
- CTPS1 (CTP synthase 1)
- CUEDC1 (CUE domain containing 1)
- DHX35 (DEAH-box helicase 35)
- DKK1 (dickkopf Wnt signaling pathway inhibitor 1)
- EFNA1 (ephrin A1)
- EGR3 (early growth response 3)
- ESRP2 (epithelial splicing regulatory protein 2)
- FAM30A (family with sequence similarity 30 member A)
- FJX1 (four-jointed box kinase 1)
- FOXA1 (forkhead box A1)
- FOXC1 (forkhead box C1)
- FOXJ2 (forkhead box J2)
- GABPB1 (GA binding protein transcription factor subunit beta 1)
- GATA3 (GATA binding protein 3)
- GATA4 (GATA binding protein 4)
- GTF2IRD1 (GTF2I repeat domain containing 1)
- HGSNAT (heparan-alpha-glucosaminide N-acetyltransferase)
- HOXC11 (homeobox C11)
- IL15RA (interleukin 15 receptor subunit alpha)
- INHBB (inhibin subunit beta B)
- INTS14 (integrator complex subunit 14)
- IRS1 (insulin receptor substrate 1)
- IRX5 (iroquois homeobox 5)
- KCTD15 (potassium channel tetramerization domain containing 15)
- KEAP1 (kelch like ECH associated protein 1)
- LMNB1 (lamin B1)
- LRFN4 (leucine rich repeat and fibronectin type III domain containing 4)
- LY6G5C (lymphocyte antigen 6 family member G5C)
- MCM9 (minichromosome maintenance 9 homologous recombination repair factor)
- MEPCE (methylphosphate capping enzyme)
- METTL8 (methyltransferase 8, tRNA N3-cytidine)
- MRM1 (mitochondrial rRNA methyltransferase 1)
- MSL1 (MSL complex subunit 1)
- MYC (MYC proto-oncogene, bHLH transcription factor)
- MYD88 (MYD88 innate immune signal transduction adaptor)
- NALF2 (NALCN channel auxiliary factor 2)
- NPY1R (neuropeptide Y receptor Y1)
- NR2F2 (nuclear receptor subfamily 2 group F member 2)
- NRIP1 (nuclear receptor interacting protein 1)
- NSD1 (nuclear receptor binding SET domain protein 1)
- NUAK1 (NUAK family kinase 1)
- OPA3 (outer mitochondrial membrane lipid metabolism regulator OPA3)
- PHLDA3 (pleckstrin homology like domain family A member 3)
- PLK1 (polo like kinase 1)
- POGK (pogo transposable element derived with KRAB domain)
- PPAN (peter pan homolog)
- PRR15L (proline rich 15 like)
- RASGRP1 (RAS guanyl releasing protein 1)
- RBM23 (RNA binding motif protein 23)
- RPRD2 (regulation of nuclear pre-mRNA domain containing 2)
- SEMA4C (semaphorin 4C)
- SETD1B (SET domain containing 1B, histone lysine methyltransferase)
- SFMBT1 (Scm like with four mbt domains 1)
- SLC35F2 (solute carrier family 35 member F2)
- SLC6A14 (solute carrier family 6 member 14)
- SMAD7 (SMAD family member 7)
- SMG9 (SMG9 nonsense mediated mRNA decay factor)
- SREK1 (splicing regulatory glutamic acid and lysine rich protein 1)
- SRSF4 (serine and arginine rich splicing factor 4)
- STC2 (stanniocalcin 2)
- SUV39H2 (SUV39H2 histone lysine methyltransferase)
- TGFBRAP1 (transforming growth factor beta receptor associated protein 1)
- TGIF1 (TGFB induced factor homeobox 1)
- TLCD3A (TLC domain containing 3A)
- TNS2 (tensin 2)
- TOE1 (target of EGR1, exonuclease)
- TRAF5 (TNF receptor associated factor 5)
- TRIB3 (tribbles pseudokinase 3)
- TSKU (tsukushi, small leucine rich proteoglycan)
- VRK2 (VRK serine/threonine kinase 2)
- XBP1 (X-box binding protein 1)
- YJU2 (YJU2 splicing factor homolog)
- ZBED1 (zinc finger BED-type containing 1)
- ZC3H4 (zinc finger CCCH-type containing 4)
- ZHX2 (zinc fingers and homeoboxes 2)
- ZIC1 (Zic family zinc finger 1)
- ZMIZ1 (zinc finger MIZ-type containing 1)
- ZNF573 (zinc finger protein 573)
- ZNF692 (zinc finger protein 692)
- ZNHIT2 (zinc finger HIT-type containing 2)
